Organism: Homo sapiens
Source: Harmonizome dataset CMAP Signatures of Differentially Expressed Genes for Small Molecules
Set type: small molecule perturbation
Association: gene-small molecule associations by differential expression of gene following small molecule perturbation
Measurement: gene expression by microarray

Increased expression (99):
SYCP2, PHF3, TRPM3, AFF1, NR2E3, KIAA0485, SIGLEC6, HBB, MAPK8IP1, AGAP2, G3BP1, PRSS21, SOX5, KLF12, RBBP9, PIP, ADCK2, PGGHG, FILIP1L, PRB3, NFASC, PLAG1, KCNJ3, NR4A1, ITM2A,
DIRAS3, PAPPA2, CCDC177, TSPY1, SRSF7, TFEB, CADM1, EPX, BST1, HNF4A, PCDH1, CFAP410, AADAC, CYP4F2, B9D2, SEMA6D, FLJ42627, EPHA1, SOCS3, ONECUT2, BIRC7, DIO2, C2CD2L, CLTA, BMP4,
ADAM20, PAK1, HOXD1, CAMP, APOBEC3G, RRH, APP, SUGP1, PTCRA, DTNA, MST1, SUSD5, POM121L2, RNF122, MTMR3, GNRH1, SOX2, KIF25, ZNF440, EPYC, SEC14L5, FCGR2B, ZNF277, KCNJ2, OTULINL,
ALOX5, BMP7, IHH, CCDC134, GSPT1, TNIK, KCND3, CEACAM7, TBX1, FRMD4B, PALMD, ZNF235, IGF1, IFNA16, SULT2B1, ALDH6A1, SARM1, STXBP5L, RASGRP2, CAMK2B, TSC22D2, TSPAN9, ATP6V0A2, PKP4

Decreased expression (97):
- ADAMTS5 (ADAM metallopeptidase with thrombospondin type 1 motif 5)
- AK5 (adenylate kinase 5)
- AKAP5 (A-kinase anchoring protein 5)
- AMH (anti-Mullerian hormone)
- ANXA2P3 (annexin A2 pseudogene 3)
- APOBEC1 (apolipoprotein B mRNA editing enzyme catalytic subunit 1)
- ARHGAP22 (Rho GTPase activating protein 22)
- ATP1A3 (ATPase Na+/K+ transporting subunit alpha 3)
- B3GAT1 (beta-1,3-glucuronyltransferase 1)
- BMP10 (bone morphogenetic protein 10)
- BRSK2 (BR serine/threonine kinase 2)
- CCL21 (C-C motif chemokine ligand 21)
- CCL27 (C-C motif chemokine ligand 27)
- CLUHP3 (CLUH pseudogene 3)
- COX6A2 (cytochrome c oxidase subunit 6A2)
- CPNE7 (copine 7)
- ECM1 (extracellular matrix protein 1)
- ETS1 (ETS proto-oncogene 1, transcription factor)
- FBRS (fibrosin)
- FBXO22 (F-box protein 22)
- FBXO31 (F-box protein 31)
- FGF6 (fibroblast growth factor 6)
- FRMPD1 (FERM and PDZ domain containing 1)
- GAB1 (GRB2 associated binding protein 1)
- GPRIN2 (G protein regulated inducer of neurite outgrowth 2)
- H1-3 (H1.3 linker histone, cluster member)
- H2BC15 (H2B clustered histone 15)
- H2BC17 (H2B clustered histone 17)
- HLCS (holocarboxylase synthetase)
- HOXA4 (homeobox A4)
- HOXA6 (homeobox A6)
- IL12A (interleukin 12A)
- IL36RN (interleukin 36 receptor antagonist)
- IRAK4 (interleukin 1 receptor associated kinase 4)
- KANSL1L (KAT8 regulatory NSL complex subunit 1 like)
- KIAA0319L (KIAA0319 like)
- KLF1 (KLF transcription factor 1)
- KLHL25 (kelch like family member 25)
- KRT31 (keratin 31)
- KRT8P12 (keratin 8 pseudogene 12)
- LILRA4 (leukocyte immunoglobulin like receptor A4)
- LOC202181
- LRRC2 (leucine rich repeat containing 2)
- LY6G6C (lymphocyte antigen 6 family member G6C)
- LYPD3 (LY6/PLAUR domain containing 3)
- MAGEC3 (MAGE family member C3)
- MGC2889 (uncharacterized protein MGC2889)
- MGP (matrix Gla protein)
- MMRN2 (multimerin 2)
- MON1B (MON1 vesicular trafficking associated B)
- MRAS (muscle RAS oncogene homolog)
- MTCP1 (mature T cell proliferation 1)
- MTSS2 (MTSS I-BAR domain containing 2)
- NFKBIB (NFKB inhibitor beta)
- NFKBIL1 (NFKB inhibitor like 1)
- NGF (nerve growth factor)
- NIPAL2 (NIPA like domain containing 2)
- NNAT (neuronatin)
- OSBP2 (oxysterol binding protein 2)
- OXCT2 (3-oxoacid CoA-transferase 2)
- P2RY13 (purinergic receptor P2Y13)
- PARP8 (poly(ADP-ribose) polymerase family member 8)
- PBOV1 (prostate and breast cancer overexpressed 1)
- PCDHGA10 (protocadherin gamma subfamily A, 10)
- PCOLCE (procollagen C-endopeptidase enhancer)
- PLCD1 (phospholipase C delta 1)
- POLL (DNA polymerase lambda)
- PPP1R2C (PPP1R2 family member C)
- PRO2964
- PTPN7 (protein tyrosine phosphatase non-receptor type 7)
- RFPL3 (ret finger protein like 3)
- RNASE2 (ribonuclease A family member 2)
- RNF126P1 (ring finger protein 126 pseudogene 1)
- RNF19A (ring finger protein 19A, RBR E3 ubiquitin protein ligase)
- ROM1 (retinal outer segment membrane protein 1)
- RPH3AL (rabphilin 3A like (without C2 domains))
- RPS4Y1 (ribosomal protein S4 Y-linked 1)
- SAA3P (serum amyloid A3, pseudogene)
- SAYSD1 (SAYSVFN motif domain containing 1)
- SCGB2A1 (secretoglobin family 2A member 1)
- SERPINB2 (serpin family B member 2)
- SLC1A6 (solute carrier family 1 member 6)
- SLC5A2 (solute carrier family 5 member 2)
- SLC68A1 (solute carrier family 68 member 1)
- SLC6A15 (solute carrier family 6 member 15)
- SLC9A2 (solute carrier family 9 member A2)
- SLC9A7 (solute carrier family 9 member A7)
- SPTBN5 (spectrin beta, non-erythrocytic 5)
- SYP (synaptophysin)
- THAP7 (THAP domain containing 7)
- TUBA3C (tubulin alpha 3c)
- WDR4 (WDR4 tRNA N7-guanosine methyltransferase non-catalytic subunit)
- WDR62 (WD repeat domain 62)
- ZNF280A (zinc finger protein 280A)
- ZNF768 (zinc finger protein 768)
- ZSCAN2 (zinc finger and SCAN domain containing 2)
- ZXDB (zinc finger X-linked duplicated B)

Gene list: gelsemine-4097
